Organism: Homo sapiens
Source: Harmonizome dataset RummaGEO Gene Perturbation Signatures
Set type: gene perturbation
Association: gene-gene perturbation associations by differential expression of genes across RNA-seq samples from NCBI GEO
Measurement: gene expression by RNA-seq

Increased expression (61):
- MEGF9 (multiple EGF like domains 9)
- AMER2 (APC membrane recruitment protein 2)
- VGF (VGF nerve growth factor inducible)
- ZNF43 (zinc finger protein 43)
- RHOU (ras homolog family member U)
- RAB15 (RAB15, member RAS oncogene family)
- ITGB6 (integrin subunit beta 6)
- SEL1L3 (SEL1L family member 3)
- SYT10 (synaptotagmin 10)
- PLXNA2 (plexin A2)
- PLEKHG1 (pleckstrin homology and RhoGEF domain containing G1)
- CPE (carboxypeptidase E)
- PRXL2A (peroxiredoxin like 2A)
- RIMS2 (regulating synaptic membrane exocytosis 2)
- MATN3 (matrilin 3)
- RORA (RAR related orphan receptor A)
- SPMIP11 (sperm microtubule inner protein 11)
- RPL22L1 (ribosomal protein L22 like 1)
- ABCG2 (ATP binding cassette subfamily G member 2 (JR blood group))
- CLYBL (citramalyl-CoA lyase)
- BHLHA15 (basic helix-loop-helix family member a15)
- UPK3A (uroplakin 3A)
- GSTT4 (glutathione S-transferase theta 4)
- PLEKHA2 (pleckstrin homology domain containing A2)
- KTN1 (kinectin 1)
- WIPF1 (WAS/WASL interacting protein family member 1)
- ANKRD24 (ankyrin repeat domain 24)
- GDPD5 (glycerophosphodiester phosphodiesterase domain containing 5)
- SLCO2A1 (solute carrier organic anion transporter family member 2A1)
- XKR6 (XK related 6)
- PON2 (paraoxonase 2)
- SLC16A2 (solute carrier family 16 member 2)
- FAM133A (family with sequence similarity 133 member A)
- IL13RA1 (interleukin 13 receptor subunit alpha 1)
- PSG6 (pregnancy specific beta-1-glycoprotein 6)
- BAMBI (BMP and activin membrane bound inhibitor)
- ZNF486 (zinc finger protein 486)
- PCDHB16 (protocadherin beta 16)
- HNF4G (hepatocyte nuclear factor 4 gamma)
- THADA (THADA armadillo repeat containing)
- RDH12 (retinol dehydrogenase 12)
- C2orf72 (chromosome 2 open reading frame 72)
- FUT8 (fucosyltransferase 8)
- PCDHB11 (protocadherin beta 11)
- ELOVL5 (ELOVL fatty acid elongase 5)
- TOX4 (TOX high mobility group box family member 4)
- MTMR2 (myotubularin related protein 2)
- NR3C1 (nuclear receptor subfamily 3 group C member 1)
- STXBP5 (syntaxin binding protein 5)
- SH3KBP1 (SH3 domain containing kinase binding protein 1)
- SLCO2B1 (solute carrier organic anion transporter family member 2B1)
- PCSK6 (proprotein convertase subtilisin/kexin type 6)
- OR4F3 (olfactory receptor family 4 subfamily F member 3)
- LPCAT2 (lysophosphatidylcholine acyltransferase 2)
- FBXO30 (F-box protein 30)
- MARCHF8 (membrane associated ring-CH-type finger 8)
- SLC4A8 (solute carrier family 4 member 8)
- PDE5A (phosphodiesterase 5A)
- GLRX5 (glutaredoxin 5)
- LOC102724023 (glutamine amidotransferase class 1 domain containing 3B)
- FAT1 (FAT atypical cadherin 1)

Decreased expression (61):
- PTPRN2 (protein tyrosine phosphatase receptor type N2)
- ATP5IF1 (ATP synthase inhibitory factor subunit 1)
- SLC5A12 (solute carrier family 5 member 12)
- ARHGEF37 (Rho guanine nucleotide exchange factor 37)
- NFYC (nuclear transcription factor Y subunit gamma)
- SLC37A3 (solute carrier family 37 member 3)
- HEY2 (hes related family bHLH transcription factor with YRPW motif 2)
- CA2 (carbonic anhydrase 2)
- TRAPPC6A (trafficking protein particle complex subunit 6A)
- SORCS2 (sortilin related VPS10 domain containing receptor 2)
- PGR (progesterone receptor)
- GNB1 (G protein subunit beta 1)
- AHSP (alpha hemoglobin stabilizing protein)
- PDE1A (phosphodiesterase 1A)
- GTF3C1 (general transcription factor IIIC subunit 1)
- ARID1A (AT-rich interaction domain 1A)
- TMEM26 (transmembrane protein 26)
- CD302 (CD302 molecule)
- PABPC1L2B (poly(A) binding protein cytoplasmic 1 like 2B)
- C6orf141 (chromosome 6 open reading frame 141)
- MTOR (mechanistic target of rapamycin kinase)
- ALCAM (activated leukocyte cell adhesion molecule)
- VWC2L (von Willebrand factor C domain containing 2 like)
- AGR3 (anterior gradient 3, protein disulphide isomerase family member)
- B3GALT5 (beta-1,3-galactosyltransferase 5)
- MUC1 (mucin 1, cell surface associated)
- WASF2 (WASP family member 2)
- TRAM1L1 (translocation associated membrane protein 1 like 1)
- SLC2A1 (solute carrier family 2 member 1)
- TSTD1 (thiosulfate sulfurtransferase like domain containing 1)
- VPS37B (VPS37B subunit of ESCRT-I)
- FZD4 (frizzled class receptor 4)
- IGFBP5 (insulin like growth factor binding protein 5)
- FOXJ3 (forkhead box J3)
- COL12A1 (collagen type XII alpha 1 chain)
- SCMH1 (Scm polycomb group protein homolog 1)
- GGA2 (golgi associated, gamma adaptin ear containing, ARF binding protein 2)
- TMEM39B (transmembrane protein 39B)
- MAP3K6 (mitogen-activated protein kinase kinase kinase 6)
- SCUBE2 (signal peptide, CUB domain and EGF like domain containing 2)
- EPB41L4A (erythrocyte membrane protein band 4.1 like 4A)
- UGDH (UDP-glucose 6-dehydrogenase)
- TNFRSF19 (TNF receptor superfamily member 19)
- PRRT3 (proline rich transmembrane protein 3)
- CFAP119 (cilia and flagella associated protein 119)
- SRRM1 (serine and arginine repetitive matrix 1)
- DHFR (dihydrofolate reductase)
- ADAMTS15 (ADAM metallopeptidase with thrombospondin type 1 motif 15)
- TSPAN4 (tetraspanin 4)
- BLVRA (biliverdin reductase A)
- TXLNA (taxilin alpha)
- SLC35C1 (solute carrier family 35 member C1)
- RAD54L (RAD54 like)
- PROB1 (proline rich basic protein 1)
- CSNK1A1 (casein kinase 1 alpha 1)
- PCDHB3 (protocadherin beta 3)
- MYO10 (myosin X)
- SYCP1 (synaptonemal complex protein 1)
- ATAD2 (ATPase family AAA domain containing 2)
- RBBP4 (RB binding protein 4, chromatin remodeling factor)
- GUCY1A1 (guanylate cyclase 1 soluble subunit alpha 1)

Set: GSE74383_1_v_3_ror2_human
mcf7 ctl cell line er positive breast cancer mcf 7 control empty vector (pcdna) cells vs mcf7 ror2 wnt5a cell line er positive breast cancer mcf 7 overexpression construct stimulation recombinant cells (RummaGEO, )
Study: GSE74383
Link: https://rummageo.com/term-search?q=GSE74383
